Organism: Homo sapiens
Source: Enrichr library LINCS L1000 Chem Pert
Set type: genes differentially expressed after treatment with a drug or compound
Resource: https://clue.io/

Up-regulated or higher (58):
- AASS (aminoadipate-semialdehyde synthase)
- ADD3 (adducin 3)
- AHSA1 (activator of HSP90 ATPase activity 1)
- ANKRD12 (ankyrin repeat domain 12)
- AP1M2 (adaptor related protein complex 1 subunit mu 2)
- ASB4 (ankyrin repeat and SOCS box containing 4)
- ASXL2 (ASXL transcriptional regulator 2)
- ATP6V0E1 (ATPase H+ transporting V0 subunit e1)
- B3GALT1 (beta-1,3-galactosyltransferase 1)
- BAG3 (BAG cochaperone 3)
- BBS4 (Bardet-Biedl syndrome 4)
- BET1 (Bet1 golgi vesicular membrane trafficking protein)
- BTBD1 (BTB domain containing 1)
- CA3 (carbonic anhydrase 3)
- CAPZA2 (capping actin protein of muscle Z-line subunit alpha 2)
- CAT (catalase)
- CCDC22 (CCC complex scaffolding subunit CCDC22)
- CD4 (CD4 molecule)
- CD81 (CD81 molecule)
- CEP97 (centrosomal protein 97)
- CLN3 (CLN3 lysosomal/endosomal transmembrane protein, battenin)
- DICER1 (dicer 1, ribonuclease III)
- DNAJC4 (DnaJ heat shock protein family (Hsp40) member C4)
- DNASE1L1 (deoxyribonuclease 1 like 1)
- DOCK6 (dedicator of cytokinesis 6)
- EDA (ectodysplasin A)
- EP300 (EP300 lysine acetyltransferase)
- ERLIN1 (ER lipid raft associated 1)
- FN1 (fibronectin 1)
- GAA (alpha glucosidase)
- GAS2 (growth arrest specific 2)
- GNA11 (G protein subunit alpha 11)
- HADHA (hydroxyacyl-CoA dehydrogenase trifunctional multienzyme complex subunit alpha)
- HEBP1 (heme binding protein 1)
- HLF (HLF transcription factor, PAR bZIP family member)
- HLTF (helicase like transcription factor)
- HRC (histidine rich calcium binding protein)
- HTR5A (5-hydroxytryptamine receptor 5A)
- IFT122 (intraflagellar transport 122)
- IL16 (interleukin 16)
- INVS (inversin)
- ITGB2 (integrin subunit beta 2)
- KCNK5 (potassium two pore domain channel subfamily K member 5)
- LOXL1 (lysyl oxidase like 1)
- LST1 (leukocyte specific transcript 1)
- LYRM1 (LYR motif containing 1)
- NOC2L (NOC2 like nucleolar associated transcriptional repressor)
- NOSIP (nitric oxide synthase interacting protein)
- NOX4 (NADPH oxidase 4)
- PAPPA2 (pappalysin 2)
- POLD4 (DNA polymerase delta 4, accessory subunit)
- PTK2B (protein tyrosine kinase 2 beta)
- RPAP1 (RNA polymerase II associated protein 1)
- SYNGR3 (synaptogyrin 3)
- TCERG1 (transcription elongation regulator 1)
- TCP11L1 (t-complex 11 like 1)
- TIMM22 (translocase of inner mitochondrial membrane 22)
- XYLB (xylulokinase)

Down-regulated or lower (25):
- ABCB6 (ATP binding cassette subfamily B member 6 (LAN blood group))
- AKR1C1 (aldo-keto reductase family 1 member C1)
- APOOL (apolipoprotein O like)
- AQP1 (aquaporin 1 (Colton blood group))
- ARSD (arylsulfatase D)
- ASGR2 (asialoglycoprotein receptor 2)
- ASPN (asporin)
- CAPN9 (calpain 9)
- CDKN1A (cyclin dependent kinase inhibitor 1A)
- DNMT1 (DNA methyltransferase 1)
- DOCK9 (dedicator of cytokinesis 9)
- DSN1 (DSN1 component of MIS12 kinetochore complex)
- EFCAB11 (EF-hand calcium binding domain 11)
- EIF1AX (eukaryotic translation initiation factor 1A X-linked)
- EPAS1 (endothelial PAS domain protein 1)
- GOLPH3L (golgi phosphoprotein 3 like)
- IQGAP1 (IQ motif containing GTPase activating protein 1)
- LSM14A (LSM14A mRNA processing body assembly factor)
- MAGEB2 (MAGE family member B2)
- OXA1L (OXA1L mitochondrial inner membrane insertase)
- SMYD3 (SET and MYND domain containing 3)
- SOX11 (SRY-box transcription factor 11)
- TCF12 (transcription factor 12)
- XBP1 (X-box binding protein 1)
- ZNF821 (zinc finger protein 821)

Gene list: CPC006 SW948 6H-retinoic acid-40.0
